CRCGN008_HEPG2_24H:E14
Homo sapiens, Harmonizome dataset Carcinogenome Chemical Perturbation Carcinogenicity Signatures

diphenyl-p-phenylenediamine 19.9 um perturbation at 24 h in HEPG2 (Carcinogenome)

Set type: small molecule perturbation
Association: gene-small molecule perturbation associations by differential expression of gene following small molecule perturbation
Measurement: gene expression by L1000 assay

Increased expression (73):
CDPF1 BACE2 ADRB2 AMDHD2 HERC6 GPER1 INPP1 P4HTM DNAJB2 PRR15L PFKL CDC25B MAPKAPK5 TMEM14A YTHDF1 ARHGEF5 DNMT3A PHGDH PMM2 SKIC2 PSMB8 CENPM NFATC4 CYCS MTHFD2
SSBP2 LPAR2 BPHL CCNF FGGY FOS RAP1GAP HDDC2 ABHD4 ZNF282 MVP SQOR COX17 HSD17B8 TRAPPC2L TSPAN4 EIF4EBP1 VAT1 ABCB6 GALE OBP2B OBP2A BCL2L10 PCDHB13 SLC37A1
HMGCS2 ATP5MC1 ATP6V1E1 PSMB10 ALAS1 IFI35 PCK2 CMTR1 PPIC CACNA2D2 RRP9 MICALL1 AKR7A3 EPHA1 IL36A APEH RHOB CPZ GPATCH8 COMMD3 CDK18 EZH2 ATP5MF

Decreased expression (79):
- CCNB2 (cyclin B2)
- GNAS (GNAS complex locus)
- OXA1L (OXA1L mitochondrial inner membrane insertase)
- ZDHHC6 (zDHHC palmitoyltransferase 6)
- KDM3A (lysine demethylase 3A)
- CD320 (CD320 molecule)
- ZW10 (zw10 kinetochore protein)
- HERPUD1 (homocysteine inducible ER protein with ubiquitin like domain 1)
- TLCD3A (TLC domain containing 3A)
- FASTKD5 (FASTK mitochondrial RNA regulator 5)
- PCNA (proliferating cell nuclear antigen)
- PECR (peroxisomal trans-2-enoyl-CoA reductase)
- TM9SF3 (transmembrane 9 superfamily member 3)
- CNDP2 (carnosine dipeptidase 2)
- PRPF4 (pre-mRNA splicing tri-snRNP complex factor PRPF4)
- HMG20B (high mobility group 20B)
- YBX1 (Y-box binding protein 1)
- HMGCR (3-hydroxy-3-methylglutaryl-CoA reductase)
- HMGCS1 (3-hydroxy-3-methylglutaryl-CoA synthase 1)
- SRP14 (signal recognition particle 14)
- SUPV3L1 (Suv3 like RNA helicase)
- CALM2 (calmodulin 2)
- ALDOC (aldolase, fructose-bisphosphate C)
- TCF12 (transcription factor 12)
- CYTL1 (cytokine like 1)
- PABPC3 (poly(A) binding protein cytoplasmic 3)
- HSPBP1 (HSPA (Hsp70) binding protein 1)
- CASP7 (caspase 7)
- ST6GALNAC2 (ST6 N-acetylgalactosaminide alpha-2,6-sialyltransferase 2)
- MEOX2 (mesenchyme homeobox 2)
- TCERG1 (transcription elongation regulator 1)
- SNRPA (small nuclear ribonucleoprotein polypeptide A)
- PSMC4 (proteasome 26S subunit, ATPase 4)
- ITGB1BP1 (integrin subunit beta 1 binding protein 1)
- LGI1 (leucine rich glioma inactivated 1)
- PHB2 (prohibitin 2)
- SGTA (small glutamine rich tetratricopeptide repeat co-chaperone alpha)
- SLC25A3 (solute carrier family 25 member 3)
- MINPP1 (multiple inositol-polyphosphate phosphatase 1)
- EED (embryonic ectoderm development)
- EEF2 (eukaryotic translation elongation factor 2)
- ZC2HC1C (zinc finger C2HC-type containing 1C)
- OTUD3 (OTU deubiquitinase 3)
- HOXB2 (homeobox B2)
- ZXDB (zinc finger X-linked duplicated B)
- ZBTB40 (zinc finger and BTB domain containing 40)
- AVPI1 (arginine vasopressin induced 1)
- TMEM230 (transmembrane protein 230)
- RPL27A (ribosomal protein L27a)
- EIF3H (eukaryotic translation initiation factor 3 subunit H)
- VPS72 (vacuolar protein sorting 72 homolog)
- GPC5 (glypican 5)
- HIF1A (hypoxia inducible factor 1 subunit alpha)
- ITGB6 (integrin subunit beta 6)
- SMIM10L1 (small integral membrane protein 10 like 1)
- BTBD3 (BTB domain containing 3)
- PPME1 (protein phosphatase methylesterase 1)
- UBA2 (ubiquitin like modifier activating enzyme 2)
- TXNL1 (thioredoxin like 1)
- RPL4 (ribosomal protein L4)
- VIM (vimentin)
- POTEF (POTE ankyrin domain family member F)
- FBL (fibrillarin rRNA 2'-O-methyltransferase)
- HEY1 (hes related family bHLH transcription factor with YRPW motif 1)
- RPS11 (ribosomal protein S11)
- MIA (MIA SH3 domain containing)
- CPAMD8 (C3 and PZP like alpha-2-macroglobulin domain containing 8)
- INTS14 (integrator complex subunit 14)
- SLC17A9 (solute carrier family 17 member 9)
- RPS25 (ribosomal protein S25)
- MAGEB4 (MAGE family member B4)
- NGFR (nerve growth factor receptor)
- ARMC7 (armadillo repeat containing 7)
- ETS1 (ETS proto-oncogene 1, transcription factor)
- RPL41 (ribosomal protein L41)
- TULP3 (TUB like protein 3)
- NRIP1 (nuclear receptor interacting protein 1)
- PPP1CC (protein phosphatase 1 catalytic subunit gamma)
- POMK (protein O-mannose kinase)
